LJP009 HA1E 24H-PD-0325901-0.37
Homo sapiens, Enrichr library LINCS L1000 Chem Pert

Set type: genes differentially expressed after treatment with a drug or compound
Resource: https://clue.io/

Up-regulated or higher (39):
- PALLD (palladin, cytoskeletal associated protein)
- CAP2 (cyclase associated actin cytoskeleton regulatory protein 2)
- ESR1 (estrogen receptor 1)
- BPHL (biphenyl hydrolase like)
- FOLR1 (folate receptor alpha)
- MATN2 (matrilin 2)
- DEGS1 (delta 4-desaturase, sphingolipid 1)
- GRN (granulin precursor)
- ASS1 (argininosuccinate synthase 1)
- TMEM45A (transmembrane protein 45A)
- PGM3 (phosphoglucomutase 3)
- NRIP1 (nuclear receptor interacting protein 1)
- EHF (ETS homologous factor)
- PIR (pirin)
- MAFB (MAF bZIP transcription factor B)
- SERPINB9 (serpin family B member 9)
- CYP4B1 (cytochrome P450 family 4 subfamily B member 1)
- GATA3 (GATA binding protein 3)
- IGFBP2 (insulin like growth factor binding protein 2)
- MGST3 (microsomal glutathione S-transferase 3)
- CALD1 (caldesmon 1)
- PSD3 (pleckstrin and Sec7 domain containing 3)
- DDIT4 (DNA damage inducible transcript 4)
- IFIT1 (interferon induced protein with tetratricopeptide repeats 1)
- TUBB2A (tubulin beta 2A class IIa)
- CD14 (CD14 molecule)
- PTN (pleiotrophin)
- CYP1B1 (cytochrome P450 family 1 subfamily B member 1)
- CXCL8 (C-X-C motif chemokine ligand 8)
- EDNRA (endothelin receptor type A)
- KDELR3 (KDEL endoplasmic reticulum protein retention receptor 3)
- TTC3 (tetratricopeptide repeat domain 3)
- SLC1A4 (solute carrier family 1 member 4)
- CAPN1 (calpain 1)
- CD9 (CD9 molecule)
- SQOR (sulfide quinone oxidoreductase)
- NELL2 (neural EGFL like 2)
- CHST15 (carbohydrate sulfotransferase 15)
- RPS11 (ribosomal protein S11)

Down-regulated or lower (14):
- ACAA1 (acetyl-CoA acyltransferase 1)
- AQP1 (aquaporin 1 (Colton blood group))
- AZGP1 (alpha-2-glycoprotein 1, zinc-binding)
- BEX1 (brain expressed X-linked 1)
- C2CD5 (C2 calcium dependent domain containing 5)
- CA2 (carbonic anhydrase 2)
- CHAC1 (ChaC glutathione specific gamma-glutamylcyclotransferase 1)
- DDX3Y (DEAD-box helicase 3 Y-linked)
- DFFA (DNA fragmentation factor subunit alpha)
- GALNT3 (polypeptide N-acetylgalactosaminyltransferase 3)
- IPO13 (importin 13)
- MELK (maternal embryonic leucine zipper kinase)
- SERPINA1 (serpin family A member 1)
- TMEM158 (transmembrane protein 158)
